Berbamine_NCI-H596
Homo sapiens, Harmonizome dataset Tahoe Therapeutics Tahoe 100M Perturbation Atlas

Berbamine perturbation in NCI-H596 cell line (Tahoe Therapeutics)

Set type: drug perturbation
Association: gene-drug perturbation associations by differential expression of gene following drug perturbation
Measurement: gene expression by RNA-seq

Increased expression (65):
GAPDH HMGCS1 BTBD9 VMP1 ELOVL5 DSCAM CTNNA1 GRB10 SCD HSP90AA1 DST EEF2 VCL EFNA5 PITPNC1 HSP90AB1 RORA PGK1 GBE1 DOCK5 GLIS3 RBM39 SPAG9 USP34 LMO7
GNPDA1 HSPA5 MAGI2 TANC2 PDE10A YWHAZ PTMA AOPEP TPT1 PRKCA PLOD2 ERO1A TXNRD1 ASPH HSP90B1 TMSB10 PTGS2 FHIP1A SBF2 OGA MKLN1 PABPC1 GPRC5A GPC6 ELL2
SMAD3 ZC3HAV1 MT2A KTN1 PRKD3 GNB1 LAMA4 TRIO SAMD4A RPL35A CDH13 MAP4K4 JMJD1C RIGI MAML2

Decreased expression (71):
EGFR, FN1, SERPINE1, RPL23, PALM2AKAP2, KMT2C, VIM, RNF213, MYO1E, NDRG1, PDE3A, AGAP1, PDLIM5, MON2, THSD4, IMMP2L, IGFBP5, RABGEF1, CD44, IGF2, CXCL8, NPAS2, SLTM, SRPK2, FNDC3B,
RPS16, AKAP12, PLCB1, SLC2A13, ATXN1, HERC4, TPM4, RAD51B, SETD5, ITGB1, ATP2B1, NALF1, RPS6, EXT1, MYOF, COL5A2, ZBTB20, B2M, SEMA3A, CD55, SRGAP1, PRRC2C, PDE4D, TCF12, MYO6,
PARD3, PTK2, RPS3, DCBLD2, SMYD3, FNDC3A, MYCBP2, HNRNPU, TAX1BP1, SLC12A2, DOCK4, KMT2E, SEMA3C, BBX, LDHA, APP, NFAT5, SHANK2, MAML3, OSMR, FTL
